Organism: Homo sapiens
Source: Enrichr library Drug Perturbations from GEO
Set type: genes differentially expressed after treatment with a drug or compound
Resource: http://www.ncbi.nlm.nih.gov/geo/

Up-regulated or higher (282):
TLL1, LYRM9, NT5DC3, SPAG7, CDR1, NEFL, SLC13A4, CEBPD, LYZL2, TPM2, GEM, LOC100132686, GTF2A1L, MYH11, DGKH, CACNA1C, FRMPD4, ANXA3, NNMT, TAGLN, PRLR, SERPINA3, SLC16A1, PLIN2, SCN4B,
MAP7D2, TGFB3, FSTL4, CHRNA6, LAMA2, ATP1A3, SERPIND1, FLJ16171, AHNAK2, ITGB4, TSPAN18, GALNT17, LPL, MT1X, LMOD1, IMMP1L, DYNLT3, VWF, DSN1, HBA1, ADAMTS18, UNC13C, CRISPLD2, HCLS1, KCNQ3,
LOC100288814, HILPDA, CNN1, SVIL, SV2B, AKR1C1, SCN1B, SELL, C20orf203, TTR, HBD, ANXA2P2, MAMDC2, FHL5, SDC4, SLC26A10P, AKAP12, SLC11A1, USP17L9P, RBFOX1, KCNQ5, IL33R, EPB41, SERPING1, HLA-DRB4,
NIBAN1, ADH1B, NEFH, NAPB, MAP3K6, VCX, CLMN, ACTG2, RBIS, STX1B, THUMPD3-AS1, STS, OR2A1, ICA1, TGFBI, PLN, NOSTRIN, CFH, PRSS40A, ANXA1, RBM3, ZNF876P, HARS1, PSTPIP2, OGFRL1,
TM4SF1, HS6ST3, FAM81A, STMN2, PCLO, PPM1E, PTPN20, MLLT11, OSMR, SHOX2, PDK3, YBX3, AQP4-AS1, ZNF503-AS2, OR1D5, SOD2, SHISA6, ABCA4, CHRNA2, ITGA5, SLC26A2, OMD, DES, IRAK3, ANXA2,
IL4R, MATN3, CAB39L, PYGB, NRIP3, KRT31, LAMB1, PECAM1, NEXN, SELP, EDN1, CFB, RNASEH1, KCNA1, LINC02249, FLJ00290, C1R, RPL19, FOXP2, MFAP4, CHRM3, TRGV5, CEMIP, HLA-DPB2, RBMS3,
ZFP36, KCNJ6, ADAMTS9, PDLIM1, PRKACA, PTPN3, AMPH, HMGB2, C7, SLC38A11, UBE2M, C1RL, ZP3, CLEC4E, GLRX, CRYGN, SRGN, PPP1R17, CA12, FBP2, CP, TTC19, SVEP1, DKK2, KRT8,
PSMD13, INA, TCF7L2, KCNAB1, SLC17A6, GSTM1, PDE3A, DOP1B, MASTL, CTPS1, EVA1C, RASSF4, PVALB, ACP3, SLC14A1, CLSTN2, KRTAP5-3, USP17L6P, CLGN, LOC100131796, PAX8-AS1, PHACTR2, SNAP25, ANGPTL4, MPZL2,
UGT2A2, TXNIP, KCNMB4, ITGA8, C1S, NID1, LOC285847, CPNE4, PCGF3, CPNE9, LCP1, CSPG4P5, HBB, GALNT15, MGP, SYT1, SNORD25, MTHFD2, NEUROD6, PLCD4, NEFM, CNPY1, XAGE-4, PLA1A, CKAP2,
BNIP3, CHGB, PARP2, USP17L2, ZBTB16, ACSL5, IFNGR1, MIR134, CD163, RGS1, FIGLA, F13A1, NACA, WASHC3, CHAF1B, MAP1B, CARTPT, GMNN, ST6GALNAC1, CMAHP, CAMK1D, YWHAH, PDK4, AQP9, UBXN10,
TBC1D2B, TDRD9, C1orf162, TGM2, SCGN, CXCR2, ETNPPL, SV2C, PIWIL2, AFF2, IFITM3, IGFBP3, SLC6A20, GPX3, TSC22D3, DNM1, ITPKC, S100A8, GOLGA6B, CTSK, IL1R1, TRHDE-AS1, KDM4D, GLRA1, CCDC3,
FLT3, PAPSS2, SERPINB1, SYTL4, NSF, IL18R1, GMPR

Down-regulated or lower (318):
ABCA8, ABCG2, ACSS1, ACTR3C, ADAM21, ADCY10P1, ADGRV1, AIFM3, ALG12, ANKRD37, ANLN, ANOS1, AOPEP, ARHGAP36, ATG4C, ATP2C2, ATPSCKMT, BAMBI, BBS10, BCAN, BCHE, BLNK, BOK, BRINP3, BTBD8,
BTN3A1, BTN3A2, C1QL2, CA14, CA2, CARNMT1, CCN3, CCNE2, CD36, CD69, CD74, CD82, CDH10, CDK2AP1, CEACAM8, CELF3, CERCAM, CFAP47, CFAP61, CHAD, CHORDC1, CLCA4, CLDN11, CLDN6, CLIC5,
CMTM5, CNDP1, CNTNAP4, COL11A2, CPS1, CRELD1, CRHBP, CRIPT, CX3CL1, CX3CR1, CXADR, CXCL12, DBNDD2, DDN, DHFR, DIO2, DISP3, DLEU2, DNA2, DNAJB1, DNAJB6, DOC2B, DOK5, DPYSL5, DUSP16,
DUSP6, EDNRB, EFCAB10, EFNA3, ELOVL2, ENPEP, EPHX2, EPN2, ERMN, ERMP1, FABP7, FAM111A, FASTKD1, FDX2, FGFR3, FLJ16734, FLJ32742, FLJ44124, FLRT2, FNDC1, FNTB, FOLH1, FRMD4B, FSCN1, G0S2,
G2E3, GABRA3, GABRQ, GAD1, GALNT7, GBA1LP, GBP4, GCNA, GCNT1, GDPD2, GLIPR1L2, GLTP, GLUD2, GPCPD1, GPR37, GPR85, GREM1, GRIN2C, GRM2, GRM3, H2BC12, H2BC4, HAPLN1, HBP1, HDAC11,
HHATL, HIBCH, HLA-J, HSD11B1, HSD3BP4, HSP90AA1, HSP90AA2P, HSP90AA6P, HSPA1A, HSPA1B, HSPA5, HSPB1, HSPH1, HTR1A, HTR2A, ID2, ID3, IER2, IFI44L, IFIH1, IFIT3, IFT70B, IL33, IL3RA, ISOC1,
IVNS1ABP, KCNIP1, KCNJ10, KIAA2013, KLHL13, KLHL4, KLK6, KLRC4-KLRK1, LEF1, LHFPL1, LHX2, LIPA, LITAF, LMNTD2, LOC100130428, LOC100131541, LOC100131860, LOC100134868, LOC1720, LOC401357, LOC440446, LPAR6, LRP5, LRRC55, LRRC63,
LRRTM4, MAP3K1, MARCKS, MEGF10, MEPE, MET, MFAP3L, MID1IP1, MIR181A1, MIR9-1HG, MLC1, MLEC, MMD2, MOG, MOSPD2, MPDZ, MRPS6, MSMO1, MYCT1, MYORG, NCAN, NCKAP5, NHERF1, NKX2-2, NNAT,
NPY, NR4A2, NRG4, NTS, NTSR2, NWD1, OAS1, OAS2, OCLM, OCR1, OLFM2, OMA1, OR2J3, OR6W1P, OR9A2, ORM2, OVOS2P, P2RY12, P4HA1, PAPOLA, PCDH11X, PCDH15, PCDH7, PCDHB1, PCOTH,
PDE6B, PDIA6, PEX12, PEX6, PLCXD1, PLD5, PLOD3, PLPPR1, PLTP, PMP2, PPID, PROM1, PRR5L, PSD2, PTPRZ1, PXK, PYGM, QDPR, RASGRP3, RBM7, RERGL, RFTN2, RHOJ, RNU11, RNU5B-1,
RNU5D-1, RUMY1, SEL1L3, SELE, SELENOP, SEMA3D, SFT2D1, SHC4, SILC1, SLC15A2, SLC22A31, SLC25A13, SLC39A10, SLC5A3, SLC5A6, SLCO1C1, SLFN12L, SLIT2, SLITRK2, SNORA22, SNORA46, SNORA5A, SNORA75, SNORD115-3, SNORD116-12,
SNORD12C, SNORD14E, SNORD54, SPAG6, SPART, SRSF6, SST, ST18, STOML3, STOX1, TAC1, TAS2R60, TBL1X, THBS2, TLCD4, TM4SF18, TMC7, TMEM132A, TMEM231, TMEM255A, TMEM47, TMTC4, TNFSF10, TRERF1, TRIL,
TRIM22, TRIM59, TTPA, TTYH3, UGT8, UTS2B, VEGFA, VIP, VWA3B, XAF1, ZBTB42, ZFYVE16, ZNF257, ZNF285, ZNF32, ZNF502, ZNF578, ZNF716

Gene set: ethanol 702 human GSE44456 sample 3037
Study: GSE44456
